# LJP009 PC3 24H-ZM-447439-0.12

Organism: Homo sapiens
Source: Enrichr library LINCS L1000 Chem Pert
Set type: genes differentially expressed after treatment with a drug or compound
Resource: https://clue.io/

Up-regulated or higher (22):
- ZMYND8 (zinc finger MYND-type containing 8)
- NKTR (natural killer cell triggering receptor)
- FN1 (fibronectin 1)
- HOPX (HOP homeobox)
- TSPAN13 (tetraspanin 13)
- LEF1 (lymphoid enhancer binding factor 1)
- DNAJC12 (DnaJ heat shock protein family (Hsp40) member C12)
- PLN (phospholamban)
- LPL (lipoprotein lipase)
- PKN2 (protein kinase N2)
- TGFBR2 (transforming growth factor beta receptor 2)
- MT1F (metallothionein 1F)
- PAN2 (poly(A) specific ribonuclease subunit PAN2)
- AGR2 (anterior gradient 2, protein disulphide isomerase family member)
- SFRP4 (secreted frizzled related protein 4)
- CEACAM5 (CEA cell adhesion molecule 5)
- IGFBP7 (insulin like growth factor binding protein 7)
- SORL1 (sortilin related receptor 1)
- KANK1 (KN motif and ankyrin repeat domains 1)
- SLC26A2 (solute carrier family 26 member 2)
- DKK3 (dickkopf Wnt signaling pathway inhibitor 3)
- EPHB2 (EPH receptor B2)

Down-regulated or lower (36):
HLA-DQA1 NIBAN1 PROM1 KLK11 CLGN PGAM1 RND3 RGS4 KRT17 CCL18 VDAC1 SERPING1 SLC6A8 IFITM1 S100A9 ALOX5AP SELENOP SDC2 NEFL F13A1 YBX3 OSBPL1A IGFBP2 PI3 ENPP2
ALDH2 AK4 DPYSL2 KAZN NREP PNMA2 HSPB8 ALOX5 NEFM PLTP FCER1G
